# Ethambutol-998 mg/kg in CMC-Rat-Kidney-5d

Organism: Rattus norvegicus
Source: Enrichr library DrugMatrix
Set type: genes differentially expressed in rat or human cells and tissues after a compound
Resource: https://ntp.niehs.nih.gov/drugmatrix/

Up-regulated or higher (293):
Pabir1, Herpud1, Ndufs6, Fxyd2, Dnpep, Churc1, Banf1, Rack1, Tram1, Pck1, Eif5b-ps1, Ndfip1, Krt7, Nudt4, Pan3, Ces1c, Pyroxd2, LOC120102456, Fmo3, Rab5if, Brox, Egf, Cyp4a8, Rpl23, Abcc4,
Nptn, Zwint, Rpl32, Dstn, Crot, Canx, Ppfibp1, Retsat, Ephx2, Glb1, Calm2, Apcs, Nedd4, Umod, Cryz, Cxcl12, Hspa8, Ephx1, Uhrf2, Papss1, Fst, Wls, C17h6orf62-ps1, Cryab, Snx6,
LOC100910973, Prdx1, Tsen34, Hmgb1, Rab3ip, Atp5mc3, Clta, Anp32e, Bcap31, Rpl10a, Mccc1, Fam120a, Acss2, Ddx6, Cubn, Fbln5, Nr1h4, Vdac3, Epcam, Ncbp1, Use1, Arf4, Uqcrh, Krcc1, Rps19,
Ccni, Nnt, Mrfap1, Calb1, Atp5mf, Pah, Mgat4b, Igfbp3, LOC690109, Col4a5, Popdc2, Smad5, Tgoln2, Son, Rnasek, Ankrd13c, Slc25a3, Cltc, Zfp36l2, Rpl10, Tomm20, Psma1, Pecr, Ewsr1, Ube2b,
Spag9, Slco1a8, Nfib, Ybx1, Atp5f1c, Plpbp, Npm1, Sulf2, Lyz2, Fmc1, Gtf2h5, Mtmr6, Tacr1, Galnt11, Gars1, Igfbp5, Dcn, Golga7, G0s2, Tcp1, P4hb, Ppp1cc, Hmgn3, Nr1d2, Rpl39,
Hspa5, Kti12, Lrpprc, Gclm, Tpt1, Selenop, Chpt1, Pcbp1, Snn, RGD1561181, Pon2, Rnaset2, Ldhb, Lsm5, Cxxc5, Ethe1, Stard7, Pfdn2, Kmo, Cstb, Laptm4b, Ppif, Rpsa, Ipmk, Ndufs2,
Pum2, Mtss1, Egln1, Spred2, Sdhd, Cyb5b, Tmed2, Ltap1, Slc22a1, Myh9, Anxa5, Tspan12, Gdi2, RT1-Da, Auh, Mllt6, Lgals8, Fbp1, Fbxw5, Gsr, Sdcbp, Chchd3, Ivns1abp, Atp1b1, Oaf,
LOC103690178, Atp5mc1, Glyatl2, Ap2m1, Eci3, Dyrk2, Ifngr1, Rap1gap, Sult1c2a, Ankrd10, Gabarap, Mrpl18, Mxd4, Klk1b3, Cox7b, Selenof, Hectd1, Nherf1, Cox5a, Atp6v1a, Hp1bp3, Sars1, Timm17a, Ece1, Acy1,
Cycs, Ptcd3, Rps5, Sh3bgrl3, Wwc2, Irf7, Rbbp7, Gpx3, Dock8, Clcnka, Lamp2, Slc7a9, Glul, Psma2, Fh, Hnrnpk, Tns1, Aadat, Cth, Zfp638, Slc3a1, Uqcrc2, Atp5f1a, Gal, Slain2,
Itgb1, Gclc, Slc37a4, Bpnt1, Palm2akap2, Hsd11b2, Arl6, Ca2, Dcxr, Secisbp2l, Pacsin2, Atp5pb, Hnrnpm, Pnp, Hipk1, Bkgd, Actr10, Emc3, Marchf6, Sephs2, Tmbim6, Mal2, Cept1, Pgk1, Rida,
Picalm, Sostdc1, Pts, Psma6, Rab6a, Ndufb5, LOC685548, Rps7-ps20, Nit2, Smim7, Spon1, Cd48, Hnrnpa1, Spp1, Magt1, Mrps5, Prdx2, Dhtkd1, Ankrd46, Suclg1, Crocc, Tspan8, Txn1, Mpc1, Rab21,
Rps6, Rfk, Folr1, Hnmt, Sorbs1, Stradb, Nlgn2, Atp5mc2, Cs, Hadhb, Dlat, Nid2, Perp, Bri3, Rps8, Dio1, Gstp1, Nedd4l

Down-regulated or lower (307):
Acaa1b, Acadl, Acadm, Acads, Acadvl, Acsl4, Actl6a, Adam15, Adprs, Agxt2, Ahcy, Ak2, Akr1a1, Akr7a3, Alas2, Amfr, Anpep, Anxa1, Apoe, Armc10, Aspg, Atg101, Atp5f1d, Atp6v0b, Atp6v1c1,
Bach1, Bckdk, Bmal1, Bmpr1a, Bsg, Btg2, C13h1orf115, C18h18orf32, Calm3, Cbs, Ccn2, Cdc50a, Cdip1, Cenatac, Chst10, Cib1, Cideb, Cisd1, Cisd3, Clpx, Cnpy3, Coa5, Commd9, Cotl1, Cox14,
Cox18, Cox19, Cpeb4, Crat, Crb3, Cyb5a, Cyp51, Dao, Ddc, Ddit4l, Ddx27, Defb1, Degs1, Dennd6a, Dohh, Dpp4, Dpp7, Dus1l, Dusp7, Echdc1, Eef1b2, Eef2, Eif2s1, Eif4a1, Eif4g2,
Eln, Emc2, Erp29, Espn, Etnk1, Fahd1, Fam107b, Fam20c, Fam98a, Flna, Fos, Ftcd, Fth1, Fuom, Furin, G6pc1, Gadd45a, Gatm, Gc, Ggh, Glyr1, Gnb1, Gng13, Gprc5c, Grhpr,
Grpel1, Gss, Gsta2, Gstt3, Guk1, Gyg1, H1f0, Haao, Hao2, Hbs1l, Hmga2, Hspe1, Htra1, Ibsp, Id2, Igsf11, Immt, Inmt, Isoc2b, Jagn1, Jun, Kcna2, Kdelr1, Khk, Kiaa1191,
Kifc1, Klc1, Kmt5a, Lamp1, Lamtor1, Ldha, Ldhd, Lgalsl, Lmcd1, LOC302085, Lrpap1, Lypla2, Macrod1, Manba, Mapt, Mbd3, Mcrip2, Me1, Mgp, Mgst1, Micos10, Mogs, Mpst, Mrpl16, Mrpl28,
Mrps18a, Mrps24, Mrps33, Mrps35, Mrps7, Msrb1, Mtarc2, Nap1l4, Napa, Nat8f3, Naxe, Ndrg1, Ndufa3, Ndufa5, Ndufaf8, Ndufb10, Ndufb11, Ndufb8, Ndufs7, Nedd8, Nlrp6, Nme1, Npc2, Nrep, Ntmt1,
Nudt16l1, Oplah, Osgin1, Pccb, Pdia3, Pfdn1, Pfdn5, Pgam1, Pi4ka, Pitpnb, Pitpnm1, Pkig, Pklr, Plcg1, Pmpca, Pmvk, Pnrc1, Pole4, Polr2i, Ppa1, Ppfia4, Ppp2ca, Prkg2, Prodh2, Prph,
Psmb3, Psmb7, Psmd3, Psph, Ptgds, Pth2r, PTHR1, Pttg1ip, Puf60, Rab17, Rbm39, Rbp1, Ren, RGD1563521, RGD1564906, RGD1565157, Rin2, Rnf10, Rnf19a, Rock2, Rpl6, Rps10, Rps11, Rps17, Rps20,
Rps3a, Rrp1, S100a16, S100a4, Samm50, Sar1b, Sat2, Scamp2, Sdf2l1, Sdhb, Sf3b2, Sfrp2, Sgta, Slc16a1, Slc17a5, Slc19a1, Slc22a12, Slc22a2, Slc25a25, Slc29a3, Slc31a2, Slc45a3, Slc6a18, Slc7a12, Slc7a7,
Snx5, Sod1, Sparc, Spp2, Sptbn1, Srrm2, St3gal6, Stard10, Stat3, Stmn1, Stmp1, Sub1, Sult1a1, Dst, Sumo3, Swi5, Tagln, Tatdn2, Tbca, Tfam, Tff3, Tgm2, Thap3, Thnsl2, Tmed7,
Tmem147, Tmem14c, Tmem205, Tmem252, Tmem256, Tmem39b, Tmem50a, Tmlhe, Tpcn1, Tpm2, Trak1, Tsc22d1, Tsku, Tspan3, Tst, Ttc1, Tubb4b, Txnip, Ube2z, Ubl4a, Ucp1, Uqcc2, Usp5, Vdac2, Wbp2,
Wdr13, Wdr83os, Wfdc2, Wsb2, Xylt1, Yipf1, Zfp36l1
